Organism: Homo sapiens
Source: Harmonizome dataset Tahoe Therapeutics Tahoe 100M Perturbation Atlas
Set type: drug perturbation
Association: gene-drug perturbation associations by differential expression of gene following drug perturbation
Measurement: gene expression by RNA-seq

Increased expression (100):
HSP90AA1, HSPD1, EGFR, UBC, HSPA1A, HSP90AB1, HSPA8, ASPH, UBR3, PSMD1, TBCA, HERC4, CXCL8, DYNC1H1, DST, ABHD3, TXNRD1, AJAP1, PSMD14, HSPA1B, KCNMA1, PSMD2, CMIP, STC2, HSPA9,
MYH9, PCDHB16, HSPH1, LRBA, SOD1, GULP1, DNAJB1, ABCC2, SQSTM1, FLNB, PSMD11, MACF1, TPM3, RPTOR, HIBCH, LANCL2, EXOC6B, ST13, PSME4, NAA25, FTL, FAM219A, MGST1, PTK2, GPATCH2L,
AKAP13, VCP, PTGES3, ABL2, ASAP1, SCD, SEM1, DLGAP3, INTS6, STIP1, RACK1, RTN4, UFD1, FXR1, TRIO, FOSL1, BICD1, TNKS, NPLOC4, ITGA2, REXO2, EEF2, HSPA4, USP14, CREB5,
PSMD12, TAS2R14, MAP7, ATP2C1, GBE1, DNTTIP2, CAMK2G, KIF1B, PRDX1, HUWE1, ZSWIM6, NAP1L1, DNAJA1, EXT1, IMMP2L, CORO1C, FLNA, PPP2R2C, MSN, EGF, ERC1, SEPTIN9, PHKB, HNRNPA2B1, PSMB7

Decreased expression (100):
ERO1A, GAPDH, NAMPT, LMO7, NDRG1, SEMA3C, PTGS2, HSP90B1, FNDC3B, LRP1B, CAV1, ANKRD12, DSCAM, MCTP1, FAM13A, TMTC2, ERRFI1, ELL2, H1-0, BIRC3, PTPN12, RICTOR, SOD2, EFNA5, TOP1,
CPE, SEMA4B, DDX17, MKI67, LAMC2, STAT1, TMEM165, ZMYND8, SPAG9, STC1, MT2A, PTPRM, OSMR, P4HA1, CES1, AGO2, SEC31A, DNAJC3, TMSB10, RBPJ, PTMA, KMT2E, ARRDC3, FHIP1A, FRY,
FTH1, BRWD3, KDM3A, LDHA, RAB1A, PHLDA1, OGA, RNF19A, CCNL1, BLZF1, WDR45B, RNF145, PTPRJ, SUCO, LOC112694756, ZNF292, VCL, EGLN3, NGLY1, NR4A2, USP34, ZBTB20, ATP1B1, BTG1, CAMTA1,
UVRAG, PGK1, NFKB1, ATP2B1, ROBO1, EYA2, MCL1, ELF3, JAK1, GOLGA4, SLC38A1, BRWD1, ARL5B, RUNX1, PDIA3, ELF2, MINDY2, NDE1, RBM39, ANXA2, UBE2D3, TES, KDM2A, REL, CYP24A1

Gene set: Bortezomib_NCI-H1573
Bortezomib perturbation in NCI-H1573 cell line (Tahoe Therapeutics)
